Gene list: MGS291 C2c12 myoblast overexpression miR145 v control GSE26764
Species: Homo sapiens
Database: Enrichr library SysMyo Muscle Gene Sets
Study: GSE26764
Set type: genes differentially expressed in disease samples or models against controls
Resource: http://sys-myo.rhcloud.com/

Up-regulated or higher (300):
1700003E16RIK 1700009N14RIK 1810026J23RIK 4930429B21RIK 5031414D18RIK ABLIM3 ACP1 ACSL1 ACSS2 ADAMTS1 ADAMTS5 ADARB1 ADGRF5 ADGRG1 ADM ADRA1D ADRA2A AFF4 AIF1L AK129341 AKAP12 AMIGO2 ANKRD37 ANTXR1 AOC3
APAF1 APOD APOL10B ARHGEF28 ARHGEF3 ASB2 ASPA ASPHD2 ATP1B1 ATP2A1 ATP8B1 ATP9A B230217C12RIK B3GALT1 B3GALT5 BACH2 BC025446 BMP4 BTG2 CACNG7 CALHM5 CALML4 CAR6 CAV1 CAVIN2
CCDC88C CCN2 CCN3 CD80 CDC42EP3 CDH2 CHCHD10 CHST1 CHST12 CHSY3 CKM CLCA5 CMAHP CNRIP1 CNTFR COL8A1 COPRS COX18 COX6A2 COX8BP CPE CPT1C CRIM1 CRISPLD2 CXCL10
CYP11B1 DACT1 DBH DCAF1 DCN DCUN1D3 DHX32 DIO2 DLL1 DNAJB5 DNAJC24 DOCK10 DPEP1 DRC2 DTNA DUSP1 DUSP10 DUSP3 DYNC1I1 DYSF EDN1 EDNRA EIF5A2 ELOVL4 ENDOG
ENPP5 ENTPD7 ERMP1 ETV5 FAM171B FAT4 FBLN5 FBXO16 FEZ1 FGD3 FHDC1 FHL1 FIBIN FNDC5 FRAS1 FRMD6 FST GABRB2 GADD45G GALNT18 GAS6 GDNF GEM GGTA1 GLIPR1
GLRB GM12794 GM17434 GM20010 GM5168 GM7846 GM9903 GNPNAT1 GPC4 GPR176 GPR63 GRIK2 HCN1 HEY2 HJV HTR1B HTR2A IFI44 IFI47 IFIT1 IFIT3 IFT25 IGKV3-12 IGKV6-17 IMPA1
IRF7 IRF9 IRGM2 ITGA1 ITGA4 JAG1 KALRN KCNMB1 KLHL31 LATS2 LBH LCE1H LDB3 LDHB LIMS2 LIN7A LMOD1 LRIG1 LRP12 LRRC32 LRRTM2 LY6F LYNX1 MACC1 MAFF
MAP3K7CL MAP4K3 METRNL MEX3B MFAP5 MICAL2 MLIP MOGAT2 MOSPD1 MRGPRF MSRB3 MX2 MYCL MYH8 MYOM1 N4BP2 NDRG1 NDRG4 NEB NECAB1 NEDD9 NFIC NOTCH1 NPAS4 NT5DC3
OLFR1085 OLFR1494 OMD OPTC OSR1 PAPPA PARM1 PDE2A PDGFRL PDK2 PDP1 PDPR PI15 PID1 PLA1A PLAG1 PLAT PLPP7 POPDC2 PPARGC1A PRELP PREPL PRKAA2 PROKR1 PRXL2A
PTHLH RAB29 RAB39B RAB3A RANBP6 RAP2C RAPGEF6 RASSF2 RB1 REEP6 RERG RGL1 RGS16 RHOB RHOJ RNY1 RTL3 RTP4 S1PR1 SCARNA13 SELENOW SEMA3C SETD7 SGCB SGCD
SGMS1 SH3GL3 SH3RF3 SIGLECG SLC16A7 SLC1A6 SLC24A3 SLC25A35 SLC25A36 SLC35A5 SMYD1 SPIN4 SPRR2K STK38 STON1 SYT11 TADA2B TENM4 TENT5A THSD4 TLL1 TM6SF1 TMEM170B TMEM171 TMEM231
TMEM38B TMX4 TRAF5 TRAM2 TRGJ4 TRIB2 TRIM55 TRIQK TSPAN18 TTC28 TTN UBE2V2 UNC45B UNC5C USP18 USP2 USP25 VMA22 XAF1 XK XRN1 ZBTB18 ZFP52 ZFP758 ZNF462
